Set: Acetyl-Coa Carboxylase Microtubule Transport GSE118567 1
Species: Homo sapiens
Database: Enrichr library RNAseq Automatic GEO Signatures Human
Study: GSE118567
Set type: genes differentially expressed between conditions of a GEO RNA-seq study

Up-regulated or higher (250):
ALDOA, SMIM11, FDPS, FLVCR1, TM4SF19, DPYSL2, AGTRAP, SPTLC2, RP11-529K1.3, TFRC, TMBIM1, HYAL1, CLIC4, MMAB, MTHFD1L, FDFT1, MVK, KLF11, MSMO1, PRUNE2, OSTC, PIK3IP1, FASN, DVL2, CASP10,
SLC50A1, MACF1, SLC16A13, SLC13A5, NR1D1, AACS, PLA2G3, MTHFD2, PSME4, DNM2, HES6, NSDHL, CYB5B, WARS1, MVD, ITPRIPL2, STXBP1, RDH11, WBP2, MICA, DUSP4, APLF, EMP3, VEGFA, MICOS10-NBL1,
SLC2A6, MYO1D, SLX1B, ALDOC, PANK3, ESR2, PLPP5, PCSK9, ACSS2, FADS2, PCYT2, PI4K2A, RP11-651P23.4, NEK8, RETSAT, ACSL3, PPARD, HSD17B7, ABCA1, C1QTNF3-AMACR, ABCG1, USP32, PNPLA3, SH3BGRL3, ACACA,
PEDS1, FUT9, FBXO39, ADM2, LINC00674, TRIB3, NPC1, LRP8, LPCAT3, TMEM135, AP000275.65, PIP4P1, CERCAM, EPS15L1, IKBKE, RNF145, FTL, CAVIN3, NDUFC2-KCTD14, GRAMD2B, SLCO4C1, UBC, NRDC, INSIG1, SMIM29,
FOS, CCSER2, TP53INP2, SLC25A1, NIPA1, BHLHE40, CD46, FMNL3, ABL2, CLCN6, BHLHA15, VIM, STARD4, ECH1, BCL2L15, SCD, INF2, PYGO1, G6PD, ELOVL6, ZC3H12A, SLC7A11, CD276, IDI1, LIPG,
PEDS1-UBE2V1, ASNS, TPBG, RPSAP52, SLFN5, SHMT2, TF, EBP, SCARB1, SLC16A3, MAP3K12, DBI, STC2, TMEM41B, LDLR, RP11-260N14.1, PHGDH, HMGCR, DHCR7, GOLGA6L10, ERG28, CTC1, CYP51A1, SND1, PDP2,
DNAJB9, FADS1, XPOT, ATF3, NOTCH4, ADIPOR2, GJC1, CPT1A, MAFF, TMEM97, SV2A, AC127070.1, PSAT1, SYK, LSS, SQSTM1, CLMP, QPCTL, APOC1, RTN4R, ACAT2, HOOK2, ALDH3B2, DHCR24, SLC2A3P1,
FICD, SLC20A1, IARS1, LHFPL2, ACSL4, CDHR1, XDH, LINC03040, RP1-179P9.3, SLC38A1, DDIT4, NIPAL4, ORAI3, PDK1, NCR3LG1, SLC27A2, HMGCS1, EDEM1, ACSL1, PTPRH, MPC1, MFSD2A, FKBP9P1, CEACAM1, CPD,
SLC29A2, SREBF1, MICALL2, PGP, ZNF460, STRA6, MGST1, ARID3A, PFKFB4, MPV17L2, PNP, ASL, ITGA2, WDR37, DEPP1, PHLDA2, CDCP1, PGF, TMEM53, NFKBIZ, SYNE4, PPFIA4, MGAT2, MICAL2, GPCPD1,
ACLY, ARPC1B, SLC25A15, RFFL, SDCBP, RAC2, ME1, ACADVL, SQLE, PRSS22, TMEM61, CDK2AP2, SNTB1, LGALS1, CXCL17, CSTB, ERO1A, SPDYE2, SC5D, LPIN1, SLC71A1, RAB8B, MID1IP1, CTD-2135J3.4, HSD17B12

Down-regulated or lower (250):
ABI3BP, ABLIM1, AC007325.2, ACADSB, ACKR3, ACKR4, ACSM3, ADGRF1, ADIRF, AGFG2, AKTIP, AL513122.2, ALCAM, ALDH2, ALDH3A1, ALDH3A2, ALDH6A1, ALOX15, ALPL, ANK1, ANKRD33B, ANKRD44, ANPEP, ANXA11, APOL1,
AQP3, AR, ARHGAP19, ARHGAP23, ARHGEF37, ARSI, ATF6B, ATP7A, ATXN10, AXIN2, AZGP1P1, BCAM, BCL2L11, BEX3, BMF, BMI1, BTBD8, C15orf62, CAB39L, CALML3, CALML5, CALR, CASKIN1, CAV1, CCZ1,
CD24, CD36, CDON, CELSR2, CETN3, CFAP251, CLEC7A, CMKLR2, CPA4, CRABP2, CROT, CTD-2192J16.22, CTSF, CTSS, CWC15, CXCL14, CXCR5, CYB561A3, CYBA, CYBRD1, CYFIP2, CYP2F1, CYP2J2, DAGLA, DAPK1,
DAPL1, DELEC1, DLK2, EBPL, EFEMP1, ELAPOR1, ELFN1, ELN, EPAS1, EXPH5, FAM24B, FLRT3, FOXN3, FRAT2, FZD1, FZD6, GABRP, GALNT10, GCHFR, GINS1, GLCE, GLI2, GMCL1, GPR61, GPX2,
GSN, GTF2I, GTF2IP1, H2AC11, H2AC7, H2AX, H2BC3, HEPH, HEY2, HLF, HPSE, HR, HSD11B2, HSD17B3, HSPA2, ID1, ID2, ID3, INPP5J, JAG2, KAT2B, KCNF1, KCNH1, KCNK15, KLF15,
KLK7, KRT15, KRT24, LAPTM4A, LDLRAP1, LFNG, LZTS1, MAB21L4, MAMLD1, MAN1C1, MAP2K6, MARCHF7, MATN2, MCCC1, MESP1, MIR1915HG, MMRN2, MPP2, MSL2, MYH15, MYL11, MYO3B, NAPRT, NCAPH, NDFIP2,
NHS, NPNT, NUDT16L1, OXR1, P3H2, PAMR1, PAPSS1, PBX1, PCGF5, PDCD4, PDLIM1, PEBP1, PHACTR3, PLCB4, PLD2, PLEKHA1, PLS3, PMFBP1, PPL, PPM1H, PPM1K, PPP1R16B, PRICKLE1, PRR5L, PTPRQ,
PTPRS, PTTG1, QSER1, RAB4B-EGLN2, RAB7B, RACGAP1, RBM14-RBM4, REPS1, RIPK4, RNF114, RNF152, RP11-162P23.2, RP11-178L8.4, RP11-411B6.6, RP11-47I22.4, RP13-726E6.2, RUSC1, RXRA, S100A4, S100A7, SALL2, SAMTOR, SCNN1B, SEC14L3, SGK1,
SH3RF2, SLC15A2, SLC25A29, SLC2A5, SLC34A3, SLC46A3, SLC66A2, SLC7A4, SLC9A2, SLC9A4, SLC9A9, SMARCA1, SMIM11B, SP3, SPRR2D, SRSF2, SSBP2, STAG3L1, STARD5, STMN1, SULT1E1, SUSD2, SYNPO2, SYTL2, TCEA1P2,
TFDP2, TIMP3, TINCR, TM2D1, TMEM37, TMEM59, TNFSF10, TP53AIP1, TP53I11, TRPM7, UBE2V1, USP46, VAV1, VSIR, WNT3A, ZBTB33, ZBTB44, ZNF12, ZNF185, ZNF223, ZNF230, ZNF350, ZNF395, ZNF488, ZNF491
